Organism: Mus musculus
Source: Enrichr library RNAseq Automatic GEO Signatures Mouse
Set type: genes differentially expressed between conditions of a GEO RNA-seq study

Up-regulated or higher (250):
Wdr26 A730061H03Rik Axdnd1 Zfp81 BC025920 Hook3 Igf2 Zfp985 Gm4841 Synj2bp Eif2s3x Zfp329 Cdc14b GM17661 Kctd21 Dusp19 Fnbp1l Cdc37l1 Slc60a2b Steep1 Abcb9 Zfp97 Mr1 Prkn Arsg
Atxn1l 2610524H06Rik mt-Atp6 Irgm2 Aldh1l1 Trp53inp1 Palm3 Evi2 Aida Ssc5d Gm6829 Slfn3 Slc5a10 Chd5 Dennd6a Zfp770 Sytl4 Mcoln3 Osgepl1 Eif4e1b Camk2a Gm14326 Bace1 Bend6 Tfdp2
Dpp4 Tlr7 Ocln Tfb1m St8sia4 Slit2 Nlrc4 Gm10521 Gm6710 Gpr34 Hrc Cept1 Cd300lg Il18r1 Jup Obox6 Ar Nfam1 Ccnt1 Gnb4 Chac2 Msantd2 Zfp429 Trim12c Gm20796
H2-Q7 Gucy2e Zfp677 Dcun1d1 Aldh5a1 Trim67 Gm26992 Mmgt2 Capn12 Gp6 Cbfa2t3 Atxn3 Zfp945 Zfr2 Rdh1 Dock11 Gm8506 Gm18752 Trim30d Slc38a9 Zfp943 Slc25a35 Csprs Tmem219 Rab17
Speg Gm12424 Gm6161 Ttc39b Rsrp1 Myo9a Rabgap1l Tmem123 Bglap3 Krt222 Amy2a5 Ttc14 Vamp4 Pnoc Cd300lf Gm4924 Pcolce Egfl8 Sp140l2 Uba6 Sp110-ps1 Ctxnd1 Paqr6 Gm17771 Kdm5c
Nipa1 Nup210l Atr AW011738 Fam117b Spata6 Rnd1 Xiap Poln Clec3b Sned1 Gm7592 Gpr174 Ocrl Sfi1 Evi2b Zfp433 Luc7l3 Atl3 Nbeal1 Mtus1 Zfp442 Oaz2 Gm10778 Luc7l2
AC149090.1 Trim34a Lnpep A330044P14RIK Sfmbt2 Ric1 Zfand6 Zbtb26 Creb1 Igsf3 Tcf7l2 Ccdc6 Tns3 Zfp874a Tceal8 Lrp4 Gm4617 Zfp971 Capn3 Cngb1 Ro60 Zfp934 Chst14 Gm15823 Iqsec2
Wdr17 Lyrm9 Gdap1 Rbm12b1 Grip1 Ager Ulk4 Gm10033 Rpap3-ps2 Calb1 Zbtb18 C2cd4c Zfp760 Tmem181a Muc3a Mid1 Rps3a3 RP23-385G14.1 Asb3 Gm20474 Adgrl3 Zfp397 Pbx2 Fam8a1 Vps37a
Zmym6 Ddx43 Pgm2l1 Lepr Msh5 Strbp Zfp970 RP24-229E19.1 Kcnip3 Vmn1r-ps128 Nfat5 Gm7609 Sp140 Kdm6a Clic3 Arpin Adat1 Zfp119a Gpc2 Zfp268 Kcnip2 AC132444.1 H4c14 Hint3 Gm6793
Tbl1xr1 Pi16 Bloc1s2-ps GM17615 C1galt1 Olig3 Pdxk Tfpi Ankrd6 Haus3 Lct Zfp944 Fcho2 Slc17a5 Nxt2 Gm18294 Cdhr3 Akt3 Tanc1 Fam227a Il1rapl2 Cdr2l Gm7162 BC030336 Dqx1

Down-regulated or lower (250):
Yipf3, Trav12-3, Tcof1, Hexim1, Ppp1r11, Samm50, Rpl27, Nsfl1c, Gm4735, Faap24, Dph3, Pop7, Lipt2, Dlst, Paqr3, Mrpl11, Atox1, Nmt1, Ap2m1, Rpl39-ps1, Snrnp40, Ndufa3, Gm6576, Thoc5, Frmd4b,
H2ac20, Gm6741, Psma2, Yju2, Trbv29, Eif6, Lrrc42, Nubp2, Isca2, Rnaseh2c, Glrx5, Ccin, Gm8022, Gm10705, Psma7, Atp5pf, Spon1, Gm15267, Emc10, Atf6b, Dapk3, Ltv1, Xlr3a, Mycn, Sdhb,
Selenos, Mgmt, Mrpl43, Psenen, Clpp, Clptm1l, Mrps11, Cd109, Sms-ps, Prpf3, Gm9761, Ndufa10, Hgh1, Mrpl22, Gm12751, Gm12403, Ndufv1, Farsa, Rpl9-ps6, Tspan4, Supt4a, Pparg, Atp5mf, Gm10146, Rpl10,
Mrpl18, Gm11942, Ndufb8, Nfkbia, Psmd4, Fxn, Ddx27, Cyc1, Wdr74, Vps35l, Cyb561d2, Zfp428, Aven, Prpf31, Chst2, Grwd1, Rsu1, Gm7935, Kcnk10, BC029722, Gm21411, Ogdhl, Tuba4a, Fbxw9, Wdr46,
Gm8741, Pih1d1, Gm10288, Pdlim4, Puf60, Gtf3c6, Pls3, Gm13690, Snrpb, Plk-ps1, Noa1, Kti12, Atrip, Gm6750, Pum3, B3galt6, Eif4a3, Tshz3, Jmjd8, Exosc2, Coq4, Apmap, Naa38, Gm9800, Srprb,
Smarce1, Gpn2, Mrpl53, Rps12, Bax, Elac2, Gtf2f1, Ccdc116, Mtrr, Mrpl57, Hspbp1, Rbm42, Dohh, Ddx49, Tfip11, Ptprk, Mrps12, Eif2s3y, Qdpr, Mrpl47, Rps17, Rex1bd, Nhsl3, Ubald2, Dennd2b,
Lsm4, Cops8, Mrpl42, Gm12161, Rwdd2b, Trub2, Ndufs8, Armc6, Pwp2, Ddx3y, Mak16, Cdkn2b, Ctu2, Cdkn2a, Emc3, Cox7a2, Mrpl3, Exosc4, Gm9755, Gm15770, Rassf8, Gm28778, Rps19-ps3, Rasd1, Bzw2,
Mbd3, Ddx39a, Kdm5d, Bcl2a1a, Otub1, Gps1, Mmadhc, Babam1, Polr3h, Gm4202, Rpl10-ps6, Pes1, Vti1b, Dhps, Phlda1, Marveld2, Gm10476, Aen, Eif2b5, Tdg, Ndufa5, Prr5l, Gm16580, Mrpl10, Kdm8,
Tdg-ps2, Fgd1, Psmc5, Aga, Nop56, Mrpl21, Mrps16, Fh1, D8Ertd738e, Atp5me, Rab1b, Rbm3-ps, Mpdu1, Srfbp1, Atp6ap1, Tmem120a, Commd9, Rrp8, Emc4, Mrps18b, Egr2, Hras, Ndufs2, Ak1, Arfgap2,
Gm6822, Galk2, Nosip, Mtx1, Pdcd6, Gm13889, Uty, Rrp15, Plpp1, Gm12715, Zdhhc7, Ttc27, Trappc2l, Psmd6, Thoc3, Zmat5, 2310011J03Rik, Zcchc17, Snrpg, Cxcl3, Gm9013, Ccdc22, Cfap298, Moap1, Nelfa

Gene list: Sex Chromsomes Affect Autoantigen GSE121705 1
Study: GSE121705
